# APTO-253_AN3 CA

Organism: Homo sapiens
Source: Harmonizome dataset Tahoe Therapeutics Tahoe 100M Perturbation Atlas
Set type: drug perturbation
Association: gene-drug perturbation associations by differential expression of gene following drug perturbation
Measurement: gene expression by RNA-seq

APTO-253 perturbation in AN3 CA cell line (Tahoe Therapeutics)

Increased expression (100):
- CADM2 (cell adhesion molecule 2)
- PRKG1 (protein kinase cGMP-dependent 1)
- HMGA2 (high mobility group AT-hook 2)
- TSHZ2 (teashirt zinc finger homeobox 2)
- IMMP2L (inner mitochondrial membrane peptidase subunit 2)
- B3GALT1 (beta-1,3-galactosyltransferase 1)
- TRIO (trio Rho guanine nucleotide exchange factor)
- HSP90AA1 (heat shock protein 90 alpha family class A member 1)
- GMDS (GDP-mannose 4,6-dehydratase)
- GBE1 (1,4-alpha-glucan branching enzyme 1)
- TEAD1 (TEA domain transcription factor 1)
- SCD (stearoyl-CoA desaturase)
- ENO1 (enolase 1)
- ACTG1 (actin gamma 1)
- LPP (LIM domain containing preferred translocation partner in lipoma)
- EGFR (epidermal growth factor receptor)
- CTBP2 (C-terminal binding protein 2)
- AGAP1 (ArfGAP with GTPase domain, ankyrin repeat and PH domain 1)
- FNDC3B (fibronectin type III domain containing 3B)
- MSRB3 (methionine sulfoxide reductase B3)
- MYOF (myoferlin)
- SUPT3H (SPT3 homolog, SAGA and STAGA complex component)
- PLS3 (plastin 3)
- CUX1 (cut like homeobox 1)
- FRMD6 (FERM domain containing 6)
- EGR1 (early growth response 1)
- MGP (matrix Gla protein)
- KAZN (kazrin, periplakin interacting protein)
- ZBTB20 (zinc finger and BTB domain containing 20)
- RSU1 (Ras suppressor protein 1)
- STXBP5 (syntaxin binding protein 5)
- MAP1B (microtubule associated protein 1B)
- PDE10A (phosphodiesterase 10A)
- SIK3 (SIK family kinase 3)
- GTF2IRD1 (GTF2I repeat domain containing 1)
- ATP11A (ATPase phospholipid transporting 11A)
- TTC28 (tetratricopeptide repeat domain 28)
- AGO2 (argonaute RISC catalytic component 2)
- SLC38A2 (solute carrier family 38 member 2)
- CRIM1 (cysteine rich transmembrane BMP regulator 1)
- LINGO2 (leucine rich repeat and Ig domain containing 2)
- ZMIZ1 (zinc finger MIZ-type containing 1)
- RAB7A (RAB7A, member RAS oncogene family)
- NBEA (neurobeachin)
- ADIPOR2 (adiponectin receptor 2)
- KDM4C (lysine demethylase 4C)
- MTHFD1L (methylenetetrahydrofolate dehydrogenase (NADP+ dependent) 1 like)
- ZFHX3 (zinc finger homeobox 3)
- SCFD1 (sec1 family domain containing 1)
- CDK6 (cyclin dependent kinase 6)
- ZFAND3 (zinc finger AN1-type containing 3)
- SLC2A3 (solute carrier family 2 member 3)
- SHROOM3 (shroom family member 3)
- RAI1 (retinoic acid induced 1)
- TMSB10 (thymosin beta 10)
- ITGA2 (integrin subunit alpha 2)
- TM9SF4 (transmembrane 9 superfamily member 4)
- PARD3B (par-3 family cell polarity regulator beta)
- FLNB (filamin B)
- RAD51B (RAD51 paralog B)
- DENND1A (DENN domain containing 1A)
- KAT6B (lysine acetyltransferase 6B)
- TRRAP (transformation/transcription domain associated protein)
- THBS1 (thrombospondin 1)
- CDKAL1 (CDKAL1 threonylcarbamoyladenosine tRNA methylthiotransferase)
- TRIM9 (tripartite motif containing 9)
- APLP2 (amyloid beta precursor like protein 2)
- SH3PXD2A (SH3 and PX domains 2A)
- EHBP1 (EH domain binding protein 1)
- PHF14 (PHD finger protein 14)
- INO80 (INO80 complex ATPase subunit)
- PLOD2 (procollagen-lysine,2-oxoglutarate 5-dioxygenase 2)
- CLIP2 (CAP-Gly domain containing linker protein 2)
- UBE3D (ubiquitin protein ligase E3D)
- UTRN (utrophin)
- MBD5 (methyl-CpG binding domain protein 5)
- TOP1 (DNA topoisomerase I)
- CUBN (cubilin)
- MTUS1 (microtubule associated scaffold protein 1)
- RFX2 (regulatory factor X2)
- CLIC4 (CLIC family member 4)
- COL5A2 (collagen type V alpha 2 chain)
- HDAC8 (histone deacetylase 8)
- ABCC5 (ATP binding cassette subfamily C member 5)
- POTEF (POTE ankyrin domain family member F)
- VTI1A (vesicle transport through interaction with t-SNAREs 1A)
- INTS6 (integrator complex subunit 6)
- ACTN4 (actinin alpha 4)
- RAPGEF2 (Rap guanine nucleotide exchange factor 2)
- VCL (vinculin)
- EPC2 (enhancer of polycomb 2)
- FARS2 (phenylalanyl-tRNA synthetase 2, mitochondrial)
- TBC1D32 (TBC1 domain family member 32)
- NBEAL1 (neurobeachin like 1)
- MSRA (methionine sulfoxide reductase A)
- AFF3 (ALF transcription elongation factor 3)
- DOCK1 (dedicator of cytokinesis 1)
- STXBP4 (syntaxin binding protein 4)
- SEM1 (SEM1 26S proteasome subunit)
- BAZ2B (bromodomain adjacent to zinc finger domain 2B)

Decreased expression (100):
MEST HSP90B1 ZNF292 RPS2 ZEB1 MT2A MED13L CENPF QKI HMGB2 TRA2A SBF2 SQSTM1 PTMA MATR3 ITGAV RAD21 NAMPT OGA TOP2A HNRNPA2B1 ERO1A ZNF608 GOLGA4 SET
ARL6IP1 TPX2 RPS12 PABPC1 USP3 NUCKS1 MIS18BP1 CAMTA1 TOP2B PDIA6 RPL11 NPM1 CENPE CALR IRF2BP2 XPO1 KMT2E UBR5 PELI1 FGFR2 PRRC2C TBL1XR1 HIF1A NAP1L1 RPL37
MKLN1 BCOR HNRNPU PRKDC PAXBP1 ANKHD1 TPT1 RHEB NKTR RYBP RLF MTF2 FAF1 RPS18 PTP4A2 NFIA PHIP SEPTIN7 IER3 RPL7 CDC73 HNRNPH1 HOXA3 GAPDH SCAF11
WBP11 RPS3 RPS27A RACK1 CCNL1 RPS23 NIPBL PNISR RPS24 TNKS2 SMAP1 MARCHF6 H1-4 KIF11 FXR1 SRPK2 ARHGAP21 DHRS3 RPL37A ANLN PDGFC KMT2A OPTN PJA2 MKI67
